Organism: Homo sapiens
Source: Enrichr library LINCS L1000 Chem Pert
Set type: genes differentially expressed after treatment with a drug or compound
Resource: https://clue.io/

Up-regulated or higher (21):
- ALDH18A1 (aldehyde dehydrogenase 18 family member A1)
- KBTBD11 (kelch repeat and BTB domain containing 11)
- NRG1 (neuregulin 1)
- ABR (ABR activator of RhoGEF and GTPase)
- KDM4B (lysine demethylase 4B)
- EFNB3 (ephrin B3)
- MINDY1 (MINDY lysine 48 deubiquitinase 1)
- COX7A2 (cytochrome c oxidase subunit 7A2)
- PPIA (peptidylprolyl isomerase A)
- AAK1 (AP2 associated kinase 1)
- HTR3A (5-hydroxytryptamine receptor 3A)
- LIN7A (lin-7 cell polarity scaffold A)
- ARL6IP4 (ARF like GTPase 6 interacting protein 4)
- BTF3P11 (basic transcription factor 3 pseudogene 11)
- COX7B (cytochrome c oxidase subunit 7B)
- BHMT2 (betaine--homocysteine S-methyltransferase 2)
- ULK2 (unc-51 like autophagy activating kinase 2)
- SHB (SH2 domain containing adaptor protein B)
- RGS9 (regulator of G protein signaling 9)
- PTK2B (protein tyrosine kinase 2 beta)
- C9ORF38

Down-regulated or lower (52):
ABCA5 ACAD8 ACSBG1 ADAM17 ADH5 AKT1 ALX3 AMACR ANO2 AP1M2 APOE APPBP2 AQP1 ARHGAP25 ASIC2 ATXN7L1 BCLAF1 BHLHE40 CA4 CACNB1 CARMIL1 CCR9 CDKN2D CHMP1B COL10A1
DLEC1 DNAI2 EIF2B3 FAM149B1 FBXO11 FEZ2 FGF5 GCAT GNL3LP1 HDAC6 HLA-DMA HSD17B11 IL13RA1 IL4R JPT2 LAMP5 LINC01565 LOC644450 MYL9 NRF1 PHGDH PTPN1 RAB11FIP2 RUVBL1 SEC22B
SH3BP5 VIPAS39

Set: CPC016 A375 6H-sb 202190-10.0
